Organism: Homo sapiens
Source: Enrichr library LINCS L1000 Chem Pert
Set type: genes differentially expressed after treatment with a drug or compound
Resource: https://clue.io/

Up-regulated or higher (44):
ACSF2, ADCK2, ANGPT2, ARHGAP28, ASAP2, ATP8B2, ATXN2L, BMP15, C10orf95, CA12, CALM1, CEP104, CYP1A2, DEFB1, DICER1, DIPK2B, DR1, ERBB3, ERG28, FAH, GINS3, GM2A, GNL3L, H4C4, IFT20,
IGFBP1, IGHM, IQGAP1, ITGBL1, KAT7, KHSRP, LMX1B, MMP1, MPP3, NPEPL1, NRP1, NUP42, NYX, PRY, PTPN6, REEP4, RPA1, ULK2, ZNF862

Down-regulated or lower (73):
- ANKRD12 (ankyrin repeat domain 12)
- FNDC3A (fibronectin type III domain containing 3A)
- ITGA8 (integrin subunit alpha 8)
- ABCG1 (ATP binding cassette subfamily G member 1)
- ATG3 (autophagy related 3)
- MMP19 (matrix metallopeptidase 19)
- CDC14B (cell division cycle 14B)
- CNMD (chondromodulin)
- CDK1 (cyclin dependent kinase 1)
- CLEC11A (C-type lectin domain containing 11A)
- RBM15B (RNA binding motif protein 15B)
- DHRS2 (dehydrogenase/reductase 2)
- ZNF79 (zinc finger protein 79)
- GGCX (gamma-glutamyl carboxylase)
- SUGCT (succinyl-CoA:glutarate-CoA transferase)
- FLT1 (fms related receptor tyrosine kinase 1)
- ZNHIT3 (zinc finger HIT-type containing 3)
- ZNF787 (zinc finger protein 787)
- NFE2L2 (NFE2 like bZIP transcription factor 2)
- PSME3IP1 (proteasome activator subunit 3 interacting protein 1)
- CDC23 (cell division cycle 23)
- FOS (Fos proto-oncogene, AP-1 transcription factor subunit)
- DDX19A (DEAD-box helicase 19A)
- EIF2S2 (eukaryotic translation initiation factor 2 subunit beta)
- CACNB1 (calcium voltage-gated channel auxiliary subunit beta 1)
- ENPP1 (ectonucleotide pyrophosphatase/phosphodiesterase 1)
- AGPAT1 (1-acylglycerol-3-phosphate O-acyltransferase 1)
- HMBS (hydroxymethylbilane synthase)
- FLNA (filamin A)
- PYGL (glycogen phosphorylase L)
- ADM (adrenomedullin)
- ZSCAN12 (zinc finger and SCAN domain containing 12)
- CD81 (CD81 molecule)
- ARID4B (AT-rich interaction domain 4B)
- ADAM17 (ADAM metallopeptidase domain 17)
- SGCB (sarcoglycan beta)
- DGCR6L (DiGeorge syndrome critical region gene 6 like)
- PIN1 (peptidylprolyl cis/trans isomerase, NIMA-interacting 1)
- ASRGL1 (asparaginase and isoaspartyl peptidase 1)
- ANXA7 (annexin A7)
- ENO1 (enolase 1)
- ZNF783 (zinc finger protein 783)
- ACAA2 (acetyl-CoA acyltransferase 2)
- ARFGEF1 (ARF guanine nucleotide exchange factor 1)
- REX1BD (required for excision 1-B domain containing)
- TMEM109 (transmembrane protein 109)
- LHX1 (LIM homeobox 1)
- IFNW1 (interferon omega 1)
- ACAP1 (ArfGAP with coiled-coil, ankyrin repeat and PH domains 1)
- BTD (biotinidase)
- CILP (cartilage intermediate layer protein)
- NUP133 (nucleoporin 133)
- PEA15 (proliferation and apoptosis adaptor protein 15)
- ZNHIT2 (zinc finger HIT-type containing 2)
- FRZB (frizzled related protein)
- AGER (advanced glycosylation end-product specific receptor)
- H2AC11 (H2A clustered histone 11)
- HMGCR (3-hydroxy-3-methylglutaryl-CoA reductase)
- PMP22 (peripheral myelin protein 22)
- EI24 (EI24 autophagy associated transmembrane protein)
- COASY (Coenzyme A synthase)
- UFM1 (ubiquitin fold modifier 1)
- CNOT4 (CCR4-NOT transcription complex subunit 4)
- COPZ1 (coat protein complex I subunit zeta 1)
- ARID5A (AT-rich interaction domain 5A)
- ZNHIT6 (zinc finger HIT-type containing 6)
- OXA1L (OXA1L mitochondrial inner membrane insertase)
- CD33 (CD33 molecule)
- ALMS1 (ALMS1 centrosome and basal body associated protein)
- DOCK6 (dedicator of cytokinesis 6)
- MAPKAPK5 (MAPK activated protein kinase 5)
- ZYX (zyxin)
- TIPARP (TCDD inducible poly(ADP-ribose) polymerase)

Set: CPC018 SKB 24H-forskolin-10.0
